Organism: Rattus norvegicus
Source: Enrichr library Drug Perturbations from GEO 2014
Set type: genes differentially expressed after treatment with a drug or compound
Resource: http://www.ncbi.nlm.nih.gov/geo/

Up-regulated or higher (229):
Spint2, Arhgap18, BI281808, Dpt, Rpl10, LOC100360507, Rps17, Rpl28, Rpl9, Oat, Amy2a3, Higd1a, Tm9sf2, Krt19, Rps27a, Prdx1, Rpl17, Adnp, Dstn, LOC100363838, Slc25a5, Cpb1, Reep5, Rps8, Klf3,
Sub1, Pnlip, Rps12, Rps7, Rps29, Rps24, Nfat5, Pfn1, Rps3, Rpl22, Ugdh, Clps, Adh1c, Cox6b1, Rps14, Rpl18, Gpr15lg, Lad1, Hpgd, Atp5f1d, Tmt1a, Slc9a3, Rpl18a, Rps2-ps42, Pls1,
Abhd17c, Rpl31, Cd74, Lgals4, C1h19orf33, Tle5, Clca1, Rplp0, Sdhd, Cpa2, Tsc22d1, Lpl, Gcg, Mrps12, Btg1, Ubb, Pkm, Eef1d, Smim24, Rpl13a, mt-Nd1, mt-Nd2, Nfyc, Gls, Srsf2,
Ctrc, Rps21, AI008646, Cpa1, AW253616, Aoc1, Rsrp1, Actb, mt-Co2, Rpl27a, Txn1, Pigr, Lck, LOC100365443, Gpi, Fth1, Rplp1, Zg16, Micos13, AI579005, Lman2, Clk1, Hadh, Cela2a, Thap4,
Ctrl, Rpl41, Rps19, SPINK3, Rpsa, Mapk3, Fus, Col3a1, Fcgbp, Sbf1, Cstb, Fau, Mt2, LOC100360491, Ldha, Fdps, Rpl5, Sri, Aldoa, Krt8, Tnfrsf14, Dnpep, Hnrnpu, Ca2, Ttc1,
Gnb2, Rps3a, Ctnnb1, Gltp, Sdc4, Atp5f1a, Rpl30, Rpl7a, Dmbt1, Ctrb1, Acot7, Dhrs11, Pla2g1b, Prss1, Clic1, Cox8a, Rpl37, Rtca, Mcl1, Tcrb, Rps10, Rpl11, Rps16, Btg2, Cdh17,
Epcam, Rpl32-ps3, Add3, Ids, Rack1, Prom1, Rpl27, mt-Cytb, Becn1, Ubc, H3f3b, Arhgdib, Cox4i1, Ppia, Rps5, Slc40a1, Rpl7, Aplp2, Pycard, Pnliprp1, Rps4x, Bok, Tff3, Rpl23a, Calml4,
BI292028, Guca2a, Rps9, SETD8, Ndrg1, Cldn3, Plpp2, Cela1, Ccnd1, Dpp3l1, Rps13, Acads, Tmsb4x, Ocln, Npm1, Rps2, Ncoa4, Cdh1, Nfe2l2, Cert1, Tmigd1, Rps23, Cyp3a9, Rpl23, Glud1,
Rps27, AA851914, Tfrc, Prss3, Myl9, Serpinb1a, Ybx1, Selenbp1, Pyy, AA800192, Itm2b, Rpl15, Dhrs9, Rps11, Uba3, Cel, Glod4, Gpx4, mt-Co1, Smpd1, Rnase1, Rpl12, Hsd11b2, Rps6, Rpl4,
Mlx, Rpl35, Acadm, Limd2

Down-regulated or lower (156):
Sval1, BM384301, Hspa5, Gnas, BI295011, Plac8, Cst3, BI275261, Ap3d1, Tagln2, Sparc, Dbi, Ghitm, AI059662, Anxa5, Krt20, BM388843, Ywhag, F11r, Reg3b, Cs, Actn1, Aqp3, Hbb-bt, Vim,
BG380633, Ssr2, Pdia6, Pmp22, Mrfap1, Palld, Tagln, Hspa8, Vcl, Igfbp2, Cd24, AI103917, Mmp14, Cxcl14, Plet1, Ca4, Spcs1, Csrp1, Uqcrc1, AW525196, Fhl2, Uba52, Rhoa, AW524559, Dcn,
Cyc1, Erh, Abol1, Tpm2, AI176126, Atp5f1c, Acta2, Itgb1, Ccnd2, Fxyd4, Fndc3b, Rt1-ec2, Ifitm3, Calr, Morf4l2, Gapdh, Fn1, Stt3b, Muc3a, Ca1, Cldn7, Tpm1, Hspb6, Atp1a1, Sptbn1,
Fstl1, Gbf1, Ahnak, Krt18, Arf4, Nckap1, St6galnac6, Col1a2, Anxa1, Tpm3, Rps15a, Rpl29, Pla2g2a, S100a6, Tspan1, Timp1, Gpx2, Cdh22, Rab1a, Gabarap, Pcbp2, Hnrnpa3, Sgk1, Cycs, Pnliprp2,
Rps20, Litaf, Atp12a, BI274487, Pnp, Vcp, Fam111a, Clca4, Scpep1, Aprt, Cd63, Tnxb, Tnfrsf1a, Atp5mc1, Mgp, Dynll1, Snx3, Cox6a1, S100a11, Ndufb3, Arf1, Ttc3, Golm1, Lamc1, Rpl14,
Col5a2, Pxdn, Tns1, Srrm2, Tmprss2, Col1a1, Ptms, Tceal9, BI291848, Plod2, BE116020, Gda, Hnrnpl, Max, Ifitm1, Txndc5, Rpl38, Ptges3, Gprc5a, Tmed10, AI103622, Micos10l1, Tmem176a, Flna, Hbb-b1,
Atp1b1, Nono, S100a10, Copa, Ezr, Clic4

Gene list: amoxicillin rattus norvegicus gpl341 colon gds1273 chdir
Study: GDS1273
